Carbidopa (monohydrate)_C32
Homo sapiens, Harmonizome dataset Tahoe Therapeutics Tahoe 100M Perturbation Atlas

Carbidopa (monohydrate) perturbation in C32 cell line (Tahoe Therapeutics)

Set type: drug perturbation
Association: gene-drug perturbation associations by differential expression of gene following drug perturbation
Measurement: gene expression by RNA-seq

Increased expression (100):
FN1, GPC6, HIVEP3, LEF1, PTPN12, IFI16, SERPINE2, MT2A, HIF1A, GAPDH, IGFBP3, TNNC1, PITPNC1, UBR5, SPRED1, TMEM178B, AHR, PHC2, MDGA2, PPFIBP1, EGLN1, CPEB2, ZBTB20, SETBP1, UBE2H,
KMT2E, IL1RAP, ITPR2, TANC2, SRPK2, IMMP2L, PCDH7, OXR1, WWTR1, CHST11, EXOC4, OSMR, PHLDA1, NHSL1, UHMK1, RBPJ, PLA2G4A, SAMTOR, COG5, IL6ST, SERPINA3, LUC7L2, KLHDC10, TNFRSF19, FAM3C,
KMT2C, CHSY1, MED13L, PI15, INPP5F, MTPN, CDC73, WASL, EPS8, BRAF, PRELID2, CDH19, ICAM1, HS2ST1, ITGB3, RO60, GPAT3, MAML2, ACER3, MT1X, VMP1, PTPRG, LRAT, NRIP1, FOSL1,
BABAM2, PRKD1, CDK8, CAPZA1, USP53, KDM7A, NPC1, RB1CC1, GSK3B, SNX1, RCAN1, ARRDC3, DOCK7, IGF2BP3, ARHGAP5, PIK3C3, UGP2, TNRC6A, ZSWIM5, ANKIB1, SIPA1L1, STAT3, ANKRD28, DICER1, SPRED2

Decreased expression (100):
- HSPA5 (heat shock protein family A (Hsp70) member 5)
- VGF (VGF nerve growth factor inducible)
- IGFBP5 (insulin like growth factor binding protein 5)
- HSP90B1 (heat shock protein 90 beta family member 1)
- TIMP3 (TIMP metallopeptidase inhibitor 3)
- CALU (calumenin)
- NDRG1 (N-myc downstream regulated 1)
- SCD (stearoyl-CoA desaturase)
- ENO1 (enolase 1)
- HSP90AA1 (heat shock protein 90 alpha family class A member 1)
- IFRD1 (interferon related developmental regulator 1)
- POLR2A (RNA polymerase II subunit A)
- AKAP12 (A-kinase anchoring protein 12)
- NPR2 (natriuretic peptide receptor 2)
- HILPDA (hypoxia inducible lipid droplet associated)
- TRIM2 (tripartite motif containing 2)
- HSP90AB1 (heat shock protein 90 alpha family class B member 1)
- TAC4 (tachykinin precursor 4)
- PTK2 (protein tyrosine kinase 2)
- CANX (calnexin)
- GBE1 (1,4-alpha-glucan branching enzyme 1)
- KIRREL1 (kirre like nephrin family adhesion molecule 1)
- PDIA4 (protein disulfide isomerase family A member 4)
- ADM (adrenomedullin)
- POTEF (POTE ankyrin domain family member F)
- PTMA (prothymosin alpha)
- KDM5B (lysine demethylase 5B)
- FTL (ferritin light chain)
- CENPF (centromere protein F)
- JUN (Jun proto-oncogene, AP-1 transcription factor subunit)
- TPT1 (tumor protein, translationally-controlled 1)
- NEDD4L (NEDD4 like E3 ubiquitin protein ligase)
- NLGN1 (neuroligin 1)
- HLA-B (major histocompatibility complex, class I, B)
- GARS1 (glycyl-tRNA synthetase 1)
- HSPG2 (heparan sulfate proteoglycan 2)
- MYO1E (myosin IE)
- EGR1 (early growth response 1)
- WSB1 (WD repeat and SOCS box containing 1)
- ACTG1 (actin gamma 1)
- S100A6 (S100 calcium binding protein A6)
- TBC1D22A (TBC1 domain family member 22A)
- CTTNBP2 (cortactin binding protein 2)
- IRS2 (insulin receptor substrate 2)
- ITPR1 (inositol 1,4,5-trisphosphate receptor type 1)
- IGF1R (insulin like growth factor 1 receptor)
- MYOF (myoferlin)
- CALR (calreticulin)
- LRRC23 (leucine rich repeat containing 23)
- ZNF704 (zinc finger protein 704)
- CPED1 (cadherin like and PC-esterase domain containing 1)
- ABTB2 (ankyrin repeat and BTB domain containing 2)
- GDF15 (growth differentiation factor 15)
- CADM1 (cell adhesion molecule 1)
- ABL2 (ABL proto-oncogene 2, non-receptor tyrosine kinase)
- TTC3 (tetratricopeptide repeat domain 3)
- FOSB (FosB proto-oncogene, AP-1 transcription factor subunit)
- EXT1 (exostosin glycosyltransferase 1)
- DDIT4 (DNA damage inducible transcript 4)
- SLC9A1 (solute carrier family 9 member A1)
- CUX1 (cut like homeobox 1)
- DST (dystonin)
- P4HB (prolyl 4-hydroxylase subunit beta)
- PABPC1 (poly(A) binding protein cytoplasmic 1)
- HSPB1 (heat shock protein family B (small) member 1)
- PACSIN2 (protein kinase C and casein kinase substrate in neurons 2)
- FUS (FUS DNA/RNA binding protein)
- LMNA (lamin A/C)
- TRIO (trio Rho guanine nucleotide exchange factor)
- ANKRD11 (ankyrin repeat domain 11)
- NASP (nuclear autoantigenic sperm protein)
- NPM1 (nucleophosmin 1)
- MTHFD1L (methylenetetrahydrofolate dehydrogenase (NADP+ dependent) 1 like)
- MYO10 (myosin X)
- ZMIZ1 (zinc finger MIZ-type containing 1)
- ANKRD12 (ankyrin repeat domain 12)
- LPP (LIM domain containing preferred translocation partner in lipoma)
- RYBP (RING1 and YY1 binding protein)
- CALD1 (caldesmon 1)
- EIF1 (eukaryotic translation initiation factor 1)
- CALM1 (calmodulin 1)
- NUCKS1 (nuclear casein kinase and cyclin dependent kinase substrate 1)
- PPP1R15A (protein phosphatase 1 regulatory subunit 15A)
- MAML3 (mastermind like transcriptional coactivator 3)
- CD44 (CD44 molecule (IN blood group))
- SMAD3 (SMAD family member 3)
- NAV3 (neuron navigator 3)
- MORF4L2 (mortality factor 4 like 2)
- ARIH1 (ariadne RBR E3 ubiquitin protein ligase 1)
- B2M (beta-2-microglobulin)
- PTTG1IP (PTTG1 interacting protein)
- ERO1A (endoplasmic reticulum oxidoreductase 1 alpha)
- HLA-A (major histocompatibility complex, class I, A)
- TFRC (transferrin receptor)
- RAB7A (RAB7A, member RAS oncogene family)
- TIMP2 (TIMP metallopeptidase inhibitor 2)
- DYNC1H1 (dynein cytoplasmic 1 heavy chain 1)
- SPSB1 (splA/ryanodine receptor domain and SOCS box containing 1)
- AHNAK (AHNAK nucleoprotein)
- TMSB10 (thymosin beta 10)
